# BRD-K07859598_Raf1 Kinase Inhibitor I_HCC515_24.0_h_10.0_um

Organism: Homo sapiens
Source: Harmonizome dataset LINCS L1000 CMAP Signatures of Differentially Expressed Genes for Small Molecules
Set type: small molecule perturbation
Association: gene-small molecule associations by differential expression of gene following small molecule perturbation
Measurement: gene expression by L1000 assay

Increased expression (56):
- MAFF (MAF bZIP transcription factor F)
- ITGA6 (integrin subunit alpha 6)
- NCF4 (neutrophil cytosolic factor 4)
- QSOX1 (quiescin sulfhydryl oxidase 1)
- EPB41L3 (erythrocyte membrane protein band 4.1 like 3)
- PHLDA1 (pleckstrin homology like domain family A member 1)
- WLS (Wnt ligand secretion mediator)
- SERPINE2 (serpin family E member 2)
- RGCC (regulator of cell cycle)
- HOXB2 (homeobox B2)
- SST (somatostatin)
- STC1 (stanniocalcin 1)
- SMAD3 (SMAD family member 3)
- CAMK2N1 (calcium/calmodulin dependent protein kinase II inhibitor 1)
- CCL2 (C-C motif chemokine ligand 2)
- SERPINB2 (serpin family B member 2)
- PRUNE2 (prune homolog 2 with BCH domain)
- DUSP5 (dual specificity phosphatase 5)
- PYCARD (PYD and CARD domain containing)
- ETS1 (ETS proto-oncogene 1, transcription factor)
- DEGS1 (delta 4-desaturase, sphingolipid 1)
- CDC42 (cell division cycle 42)
- COXFA4L2 (cytochrome c oxidase hypoxia associated subunit FA4L2)
- TBXA2R (thromboxane A2 receptor)
- HK2 (hexokinase 2)
- PRAME (PRAME nuclear receptor transcriptional regulator)
- NR2F1 (nuclear receptor subfamily 2 group F member 1)
- SH3BP4 (SH3 domain binding protein 4)
- DDX3Y (DEAD-box helicase 3 Y-linked)
- NT5E (5'-nucleotidase ecto)
- CALML3 (calmodulin like 3)
- STAP1 (signal transducing adaptor family member 1)
- EGFR (epidermal growth factor receptor)
- HLA-DQA1 (major histocompatibility complex, class II, DQ alpha 1)
- CST7 (cystatin F)
- TNNT1 (troponin T1, slow skeletal type)
- TIPARP (TCDD inducible poly(ADP-ribose) polymerase)
- AZGP1 (alpha-2-glycoprotein 1, zinc-binding)
- TMEM158 (transmembrane protein 158)
- NIBAN1 (niban apoptosis regulator 1)
- CD24 (CD24 molecule)
- COTL1 (coactosin like F-actin binding protein 1)
- PTCH1 (patched 1)
- SOX9 (SRY-box transcription factor 9)
- HSD11B2 (hydroxysteroid 11-beta dehydrogenase 2)
- MBOAT7 (membrane bound acylglycerophosphatidylinositol O-acyltransferase MBOAT7)
- CALML5 (calmodulin like 5)
- HLA-DPA1 (major histocompatibility complex, class II, DP alpha 1)
- PTGS1 (prostaglandin-endoperoxide synthase 1)
- FOSL1 (FOS like 1, AP-1 transcription factor subunit)
- REEP1 (receptor accessory protein 1)
- FCGBP (Fc gamma binding protein)
- TFAP2A (transcription factor AP-2 alpha)
- 1060P11.3
- EZR (ezrin)
- FCHO1 (FCH and mu domain containing endocytic adaptor 1)

Decreased expression (51):
- ACTA2 (actin alpha 2, smooth muscle)
- SMC1A (structural maintenance of chromosomes 1A)
- AKR1C3 (aldo-keto reductase family 1 member C3)
- PAK1 (p21 (RAC1) activated kinase 1)
- TAGLN (transgelin)
- CRABP1 (cellular retinoic acid binding protein 1)
- PCDH9 (protocadherin 9)
- APOH (apolipoprotein H)
- MFAP5 (microfibril associated protein 5)
- SPINK1 (serine peptidase inhibitor Kazal type 1)
- FGG (fibrinogen gamma chain)
- VCAN (versican)
- ITIH2 (inter-alpha-trypsin inhibitor heavy chain 2)
- ITGB1BP1 (integrin subunit beta 1 binding protein 1)
- APOA2 (apolipoprotein A2)
- NNMT (nicotinamide N-methyltransferase)
- SRSF7 (serine and arginine rich splicing factor 7)
- GTF3A (general transcription factor IIIA)
- GPX2 (glutathione peroxidase 2)
- FGA (fibrinogen alpha chain)
- CARMIL1 (capping protein regulator and myosin 1 linker 1)
- ALB (albumin)
- SERPINA1 (serpin family A member 1)
- GPX7 (glutathione peroxidase 7)
- POSTN (periostin)
- AKR1C2 (aldo-keto reductase family 1 member C2)
- MTARC1 (mitochondrial amidoxime reducing component 1)
- DAPK1 (death associated protein kinase 1)
- RARRES1 (retinoic acid receptor responder 1)
- GATA2 (GATA binding protein 2)
- ITM2A (integral membrane protein 2A)
- RPL37A (ribosomal protein L37a)
- ID1 (inhibitor of DNA binding 1)
- FGB (fibrinogen beta chain)
- NTS (neurotensin)
- SFRP4 (secreted frizzled related protein 4)
- SFN (stratifin)
- THBS4 (thrombospondin 4)
- NGRN (neugrin, neurite outgrowth associated)
- TMT1A (thiol methyltransferase 1A)
- KRT7 (keratin 7)
- GCH1 (GTP cyclohydrolase 1)
- YTHDF1 (YTH N6-methyladenosine RNA binding protein F1)
- S100A8 (S100 calcium binding protein A8)
- BAMBI (BMP and activin membrane bound inhibitor)
- RPIA (ribose 5-phosphate isomerase A)
- ICAM2 (intercellular adhesion molecule 2)
- GPX3 (glutathione peroxidase 3)
- TPD52L1 (TPD52 like 1)
- AKR1C1 (aldo-keto reductase family 1 member C1)
- TF (transferrin)
